Gene list: Pralsetinib_NCI-H2122
Species: Homo sapiens
Database: Harmonizome dataset Tahoe Therapeutics Tahoe 100M Perturbation Atlas
Description: Pralsetinib perturbation in NCI-H2122 cell line (Tahoe Therapeutics)
Set type: drug perturbation
Association: gene-drug perturbation associations by differential expression of gene following drug perturbation
Measurement: gene expression by RNA-seq

Increased expression (100):
HSP90B1, MYOF, ELL2, FN1, SAMD4A, PRRC2C, FAM13A, HSPA5, WDR26, HELZ, POFUT4, MCTP1, PSD3, PTMA, BNIP3L, FNDC3B, WDR45B, CERS6, ZFAND3, GOLGA4, P4HB, BZW1, PIK3C2A, FMNL2, ERRFI1,
CNOT2, RPS6KA3, RUNX1, HMGA2, SOS1, LAMC2, NIPBL, MMAB, CEMIP, HSPA9, IRS2, NFE2L2, CCDC186, CTNND1, ZNF207, B4GALT5, SREK1, CXCL8, MCTP2, RPS12, PKM, CDC73, NAMPT, GRHL1, RABGEF1,
INTS6, CDK13, ADNP, AFDN, UHMK1, ZSWIM6, EXT1, DCBLD2, FBXL13, FTH1, MAGI2, ADM, CLTC, TM4SF1, FLNB, ITGA3, ENO1, PKP4, NLGN1, ITSN2, ITCH, PIBF1, LRRFIP1, SMG1, NFAT5,
TPT1, ERC2, NUFIP2, MYO1E, PMEPA1, UBR5, EIF4A2, CEACAM5, MBD5, FBXL20, GBE1, RERE, TXNIP, KLF5, UBE2E2, PDE4D, PJA2, MAML3, SRP54, COG5, MON2, CANX, SETD5, SEC24A, PRELID2

Decreased expression (100):
- MUC16 (mucin 16, cell surface associated)
- ERBIN (erbb2 interacting protein)
- LGALS3 (galectin 3)
- BACE2 (beta-secretase 2)
- F3 (coagulation factor III, tissue factor)
- MAP4K4 (mitogen-activated protein kinase kinase kinase kinase 4)
- IGF1R (insulin like growth factor 1 receptor)
- PTPRM (protein tyrosine phosphatase receptor type M)
- JMJD1C (jumonji domain containing 1C)
- LPP (LIM domain containing preferred translocation partner in lipoma)
- MAST4 (microtubule associated serine/threonine kinase family member 4)
- TBC1D8 (TBC1 domain family member 8)
- MT2A (metallothionein 2A)
- UBE2H (ubiquitin conjugating enzyme E2 H)
- IGF2 (insulin like growth factor 2)
- EGFR (epidermal growth factor receptor)
- IGFBP3 (insulin like growth factor binding protein 3)
- AKAP13 (A-kinase anchoring protein 13)
- BAIAP2L1 (BAR/IMD domain containing adaptor protein 2 like 1)
- RPL37 (ribosomal protein L37)
- GRB10 (growth factor receptor bound protein 10)
- TXNRD1 (thioredoxin reductase 1)
- PABPC1 (poly(A) binding protein cytoplasmic 1)
- RPLP1 (ribosomal protein lateral stalk subunit P1)
- PELI1 (pellino E3 ubiquitin protein ligase 1)
- GAPDH (glyceraldehyde-3-phosphate dehydrogenase)
- RICTOR (RPTOR independent companion of MTOR complex 2)
- RAB1A (RAB1A, member RAS oncogene family)
- CD55 (CD55 molecule (Cromer blood group))
- TACC2 (transforming acidic coiled-coil containing protein 2)
- SEMA3C (semaphorin 3C)
- NF1 (neurofibromin 1)
- MACF1 (microtubule actin crosslinking factor 1)
- SMOC1 (SPARC related modular calcium binding 1)
- CLDN4 (claudin 4)
- SERPINA1 (serpin family A member 1)
- SQSTM1 (sequestosome 1)
- GPC6 (glypican 6)
- ACTG1 (actin gamma 1)
- AK1 (adenylate kinase 1)
- MYO5B (myosin VB)
- FBF1 (Fas binding factor 1)
- SERPINE1 (serpin family E member 1)
- RPS29 (ribosomal protein S29)
- ABLIM1 (actin binding LIM protein 1)
- KRT17 (keratin 17)
- HSPD1 (heat shock protein family D (Hsp60) member 1)
- TCF7L2 (transcription factor 7 like 2)
- OSBPL10 (oxysterol binding protein like 10)
- ATXN1 (ataxin 1)
- APBB2 (amyloid beta precursor protein binding family B member 2)
- MED13L (mediator complex subunit 13L)
- RPS16 (ribosomal protein S16)
- STC1 (stanniocalcin 1)
- DYM (dymeclin)
- SPTAN1 (spectrin alpha, non-erythrocytic 1)
- RPL35A (ribosomal protein L35a)
- NEK7 (NIMA related kinase 7)
- IFIT2 (interferon induced protein with tetratricopeptide repeats 2)
- SYNE2 (spectrin repeat containing nuclear envelope protein 2)
- DLG1 (discs large MAGUK scaffold protein 1)
- CDK19 (cyclin dependent kinase 19)
- ITGB4 (integrin subunit beta 4)
- FBXO11 (F-box protein 11)
- ANTXR2 (ANTXR cell adhesion molecule 2)
- ACTN4 (actinin alpha 4)
- RNF213 (ring finger protein 213)
- KDM5B (lysine demethylase 5B)
- BMAL2 (basic helix-loop-helix ARNT like 2)
- THSD4 (thrombospondin type 1 domain containing 4)
- ATP2B4 (ATPase plasma membrane Ca2+ transporting 4)
- TJP2 (tight junction protein 2)
- SBF2 (SET binding factor 2)
- NT5C2 (5'-nucleotidase, cytosolic II)
- NAV2 (neuron navigator 2)
- MXD1 (MAX dimerization protein 1)
- SRPK2 (SRSF protein kinase 2)
- SUPT3H (SPT3 homolog, SAGA and STAGA complex component)
- RPL11 (ribosomal protein L11)
- CFDP1 (chromatin remodeling protein CFDP1)
- TBCA (tubulin folding cofactor A)
- DSPP (dentin sialophosphoprotein)
- ADAM10 (ADAM metallopeptidase domain 10)
- FNIP1 (folliculin interacting protein 1)
- NBEAL1 (neurobeachin like 1)
- SEPTIN2 (septin 2)
- RAB8B (RAB8B, member RAS oncogene family)
- TEAD1 (TEA domain transcription factor 1)
- SLC12A6 (solute carrier family 12 member 6)
- TOP1 (DNA topoisomerase I)
- OSMR (oncostatin M receptor)
- STRN3 (striatin 3)
- SPTBN1 (spectrin beta, non-erythrocytic 1)
- NHSL1 (NHS like 1)
- ERO1A (endoplasmic reticulum oxidoreductase 1 alpha)
- TMSB10 (thymosin beta 10)
- SDK1 (sidekick cell adhesion molecule 1)
- SOS2 (SOS Ras/Rho guanine nucleotide exchange factor 2)
- PFKP (phosphofructokinase, platelet)
- S100A10 (S100 calcium binding protein A10)
